# GSE100067 Macrophages Mm IsletMacrophages

Organism: Homo sapiens
Source: Enrichr library Diabetes Perturbations GEO 2022
Set type: genes differentially expressed in disease samples or models against controls
Resource: https://appyters.maayanlab.cloud/#/Gene_Expression_T2D_Signatures

Up-regulated or higher (178):
COX6A2, BCHE, AK8, CBS, FFAR4, ASNS, PCBD1, IL10, GPC4, GAL3ST4, ICA1, TSSK3, FCRLA, ITIH4, POU3F4, ZPBP, LAX1, KRT18, TEX15, ADHFE1, OPN3, ITGAE, MYH13, PAMR1, FEV,
BRINP1, LMO3, CIMIP2A, PKP3, EFHD1, ADRA2A, UPP1, PPP2R2B, KRT8, CLIP3, CXCL9, PPM1J, NWD2, KLRD1, DRD1, CPNE6, SLC5A1, TRIM6, UCHL1, SELE, CXADR, COMMD6, TBC1D10C, HOXD12, SMARCD3,
SLC24A5, LRRN1, ACYP2, TSSK2, CLU, LURAP1L, EFNB3, CASR, ADORA2A, THY1, BTLA, RORC, CLEC4E, CNTD1, TPM2, STOX1, DRD5, A1CF, MGST3, FAM13A, IL1A, TPH2, KCNT1, IL12B, UGT1A8,
EPS8L2, HAVCR1, RBPJL, IL1R2, PLA2G4D, FNDC5, LANCL3, FMO2, TRMT11, ENTPD3, CCR7, LYSMD1, SLC6A3, CYP2R1, LYVE1, SLC28A2, LYSMD2, KATNAL2, TMOD4, RUFY4, AARSD1, TTR, SPOCK1, HOGA1, RPL9,
CLHC1, PIM3, LRP2BP, EDA, SLC7A3, FAM24A, PDCD1LG2, KCNH6, SLC34A2, WNK3, ZDBF2, ARX, ANKRD45, PDYN, MGST1, SLC29A4, CCDC148, CUBN, IFNB1, SLC27A3, FIBCD1, CACNA1G, TMEM202, C2CD4B, LIMK2,
UGT1A10, CLEC4D, ADAM30, NXN, CD7, BTG3, GBX1, TM4SF4, ACOD1, KRT19, KCNC2, PAH, RBM44, KANK1, ART4, DAPL1, SERPINI2, ACAP1, CLEC2L, ORM1, WWC1, RASD1, S100A4, HUS1B, WFDC3,
CCDC51, COA6, SYBU, STAC3, ITGA10, PLAC8, NFKBIL1, LGR4, PDZRN4, PRODH2, ADAMTS1, GPR3, DNASE1L3, ITM2A, AREG, EPOR, KIF21A, TMEM45A, IL23A, AFF3, NIPAL2, FPR2, ATP6V0A4, CD207, RELL2,
CD79A, KCNG3, SLC25A2

Study: GSE100067
